BD-99-DU20_0.01uM
Homo sapiens, Harmonizome dataset NIBR DRUG-seq U2OS MoA Box Gene Expression Profiles

Dose=0.01uM, 2-(furan-2-yl)-4H-3,1-benzoxazin-4-one, Elastase inhibitor targeting CELA1 (Novartis, 296003)

Link: https://pubchem.ncbi.nlm.nih.gov/compound/296003
Set type: drug perturbation
Association: gene-drug perturbation associations by differential expression of gene following drug perturbation
Measurement: gene expression by RNA-seq

Increased expression (6):
- TIMM8B (translocase of inner mitochondrial membrane 8 homolog B)
- APRT (adenine phosphoribosyltransferase)
- NME1 (NME/NM23 nucleoside diphosphate kinase 1)
- NDUFA11 (NADH:ubiquinone oxidoreductase subunit A11)
- OTOP2 (otopetrin 2)
- AP1M2 (adaptor related protein complex 1 subunit mu 2)

Decreased expression (3):
CCN2 DHRS2 MFSD12
